LJP006 SKBR3 3H-AT-7519-1.11
Homo sapiens, Enrichr library LINCS L1000 Chem Pert

Set type: genes differentially expressed after treatment with a drug or compound
Resource: https://clue.io/

Up-regulated or higher (66):
- ACOX2 (acyl-CoA oxidase 2)
- ALCAM (activated leukocyte cell adhesion molecule)
- ASCL1 (achaete-scute family bHLH transcription factor 1)
- ATP6V1A (ATPase H+ transporting V1 subunit A)
- BEX1 (brain expressed X-linked 1)
- C1orf115 (chromosome 1 open reading frame 115)
- CA2 (carbonic anhydrase 2)
- CAV1 (caveolin 1)
- CD36 (CD36 molecule (CD36 blood group))
- CDH1 (cadherin 1)
- CEACAM1 (CEA cell adhesion molecule 1)
- CHI3L2 (chitinase 3 like 2)
- COL3A1 (collagen type III alpha 1 chain)
- COL6A3 (collagen type VI alpha 3 chain)
- CPVL (carboxypeptidase vitellogenic like)
- DPYSL3 (dihydropyrimidinase like 3)
- EIF5A (eukaryotic translation initiation factor 5A)
- EML3 (EMAP like 3)
- EPB41L3 (erythrocyte membrane protein band 4.1 like 3)
- ERBB2 (erb-b2 receptor tyrosine kinase 2)
- FABP4 (fatty acid binding protein 4)
- FLNA (filamin A)
- FLRT2 (fibronectin leucine rich transmembrane protein 2)
- FYB1 (FYN binding protein 1)
- GALNT6 (polypeptide N-acetylgalactosaminyltransferase 6)
- GLG1 (golgi glycoprotein 1)
- HPGD (15-hydroxyprostaglandin dehydrogenase)
- HSD17B4 (hydroxysteroid 17-beta dehydrogenase 4)
- IGFBP5 (insulin like growth factor binding protein 5)
- JAKMIP2 (janus kinase and microtubule interacting protein 2)
- LAPTM4B (lysosomal protein transmembrane 4 beta)
- LTA4H (leukotriene A4 hydrolase)
- LTB (lymphotoxin beta)
- LYN (LYN proto-oncogene, Src family tyrosine kinase)
- MAB21L2 (mab-21 like 2)
- MALL (mal, T cell differentiation protein like)
- MX2 (MX dynamin like GTPase 2)
- MYLK (myosin light chain kinase)
- MYO6 (myosin VI)
- NFASC (neurofascin)
- NTS (neurotensin)
- OAT (ornithine aminotransferase)
- PAPSS1 (3'-phosphoadenosine 5'-phosphosulfate synthase 1)
- PCSK1 (proprotein convertase subtilisin/kexin type 1)
- PRAME (PRAME nuclear receptor transcriptional regulator)
- PRKACB (protein kinase cAMP-activated catalytic subunit beta)
- PRKCB (protein kinase C beta)
- PSMB9 (proteasome 20S subunit beta 9)
- QDPR (quinoid dihydropteridine reductase)
- SELENOP (selenoprotein P)
- SERPINB6 (serpin family B member 6)
- SERPINE2 (serpin family E member 2)
- SRD5A1 (steroid 5 alpha-reductase 1)
- SRPX (sushi repeat containing protein X-linked)
- SULT1C2 (sulfotransferase family 1C member 2)
- SYNM (synemin)
- TARBP1 (tRNA guanosine 2 -O-methyltransferase TARBP1)
- TFF3 (trefoil factor 3)
- TMEM158 (transmembrane protein 158)
- TNS1 (tensin 1)
- TPBG (trophoblast glycoprotein)
- TSPAN13 (tetraspanin 13)
- TUBB2A (tubulin beta 2A class IIa)
- VIM (vimentin)
- XIST (X inactive specific transcript)
- ZNF91 (zinc finger protein 91)

Down-regulated or lower (58):
ACKR3 ADO AKAP12 ANXA3 AURKA BCL7B CDC25A CDCA4 CDKN1B CEBPB CHIC2 CLDN4 CSNK1E DBF4 DDIT4 DNAJB1 ELANE FEZ1 HES1 HILPDA HSPA6 ID2 IER3 IER5 IFRD2
IGHM INHBB KRT17 KRT23 KRT7 LCN2 MAT2A MCL1 MYC NET1 NFIL3 NUP62 NUP85 NXT1 PCNA PFKP RARRES1 RNF114 RRAS2 SLC30A1 SLC6A14 SLPI SMAD7 TACSTD2 TBP
TBPL1 TGIF1 TIPARP TUBA4A TXLNA UFM1 USP1 WDR82
